Gene list: LJP005 SKBR3 3H-CP-724714-0.12
Species: Homo sapiens
Database: Enrichr library LINCS L1000 Chem Pert
Set type: genes differentially expressed after treatment with a drug or compound
Resource: https://clue.io/

Up-regulated or higher (27):
AUTS2, CADM1, DKK1, GAGE3, GGH, GRB7, HDAC6, HP, IFITM1, LYPD1, MACF1, MECOM, MGP, MYRF, NIBAN1, PDZK1IP1, PON2, PRG2, PRKCH, SNAP25, SPAG4, SRGN, SST, TAC1, TNIK,
UCHL1, XIST

Down-regulated or lower (19):
ADRB2, AMD1, CCND1, CCNE2, CHN1, CTSH, CXCL5, DENND2D, FAS, GREM1, IER5, MSMB, PLA2G2A, PRELP, RGS2, RPS4Y1, SERPINB5, TFF1, ZDHHC6
